# Compendium Promoter-Centered Long-Range Types GSE86189 2

Organism: Homo sapiens
Source: Enrichr library RNAseq Automatic GEO Signatures Human
Set type: genes differentially expressed between conditions of a GEO RNA-seq study

Up-regulated or higher (250):
POLR2J3, ZSCAN30, AC021876.4, CCDC122, CEP192, FBXO15, CCDC30, GBP4, SZT2, CFAP54, DDHD1, CCDC125, ACSM2A, COL4A5, C4BPB, ASPM, CLEC2D, SEMA6A, ADGRV1, CCDC90B, HNRNPA1P54, UNC80, CFLAR, ORC4, SPTLC3,
TMEM165, AL023806.1, CYB5R4, COL27A1, ARHGAP29, ACP6, HELB, ADAMTSL3, KCNB1, B4GALNT2, IQSEC2, CCDC88A, APOL6, CCDC171, SPDYE5, MTND1P19, SNURF, MT-ND2, DYNC2H1, MKI67, CFAP69, TRAPPC3L, SRRM2, FAM241A, CLN5,
NEDD4, SLC35E3, AC009299.4, RP3-449O17.1, PLEKHA5, TMEM212, MTND4P16, STK33, REL, TTC17, GSTO2, SHC4, PARP15, ANKRD36B, POTEC, AKR1B15, ZNF519, POC1B, ADGRF1, LRRC37A, TOGARAM2, BMS1P1, RILPL2, ZNF480, KIAA1328,
GNRHR2, NOPCHAP1, FAM228B, EFCAB11, GTF2IP20, ADAM32, RP11-206L10.2, RNF213, SCD5, ATP9B, TRDN, CACNB4, MCF2L2, MSH5, TMEM45A, UTS2B, MAB21L3, MUC16, TBC1D8B, ZNF37A, CYP3A5, JMJD1C, ENTREP1, CACNA1A, SH2D3A,
ANKRD36, KCNJ15, ZC3H11D, VWDE, GOLGA4, FN1, PRSS23, ZNF90, NPIPB3, RP13-726E6.2, KPNA5, LHFPL5, GRIN2B, TCTN1, LEFTY1, ALOX12P2, TTC7B, DELEC1, NEGR1, DLG2, ASTN2, WTIP, FAM47E, ABCC9, NEB,
KCNK6, MX2, DLGAP1, MTRNR2L6, FRK, INTU, TMEM182, MTRNR2L12, BOD1L1, MDN1, TBC1D32, VCAN, SOD2, RYR2, ITK, CSPG4P12, MORC4, TPD52L1, HLA-DQA1, ADCY2, CAPS2, KYNU, HTRA4, ASPA, ERVW-1,
SSTR2, BEND6, TEX9, MTRFR, BLOC1S6, PCLO, MT-CO3, THBS1, RPAP2, CEBPZOS, FAM157A, HSD17B2, ODF2L, PGM5P2, ANKRD18CP, GSTM2, ASB3, FSIP2, ZNF492, KLRD1, IGHVII-30-43, CSMD2, RASEF, LRRC37A4P, PCDHA4,
REV3L, MTRNR2L8, CYP46A1, LRRC37A3, MIPOL1, POTEI, CCDC144A, RANBP17, XAF1, ZNF471, NFASC, RP11-536C10.3, SPATA6L, EFHC1, UTY, ECM2, MUC4, GARNL3, PCDH7, AOPEP, CCDC186, NRXN1, MT-ND5, CCDC144BP, CENPE,
JAKMIP2, RYR1, ANXA13, ACSF3, OPHN1, TTN, POLR1HASP, UGGT2, APOL4, MT-CO1, FBXO25, CYSLTR1, RP11-1023L17.1, PRR11, TET1, CCDC141, MYLK3, HTN1, TCAF2, DST, CMSS1, ZNF493, RP11-124L9.2, ATP10B, PTCHD1,
NBPF9, FCRL5, SULT1B1, MARCHF1, EYS, ZNF670-ZNF695, RP11-216M21.1, SPDYE16, SHISA9, FGF13, ZNF37BP, WDPCP, MYORG, TIGD1, MTRNR2L1, KCNC4, PLD5, FILIP1L, IRS4, CD163, SPIN2A, EPPIN, OLA1P3, MT-ND4L, ABCA9

Down-regulated or lower (250):
AP000769.1, SRP14, SCD, RPL15, RP11-572P18.1, H4C9, UBE2G1, SPIN1, CBX5, RPL3, NME4, HSPA8, VIM, HNRNPA1, RPL24, GNA13, EIF4B, RPLP0, NKX1-2, POU5F1, MAPK6, PAICS, ADAR, RPL27, SEPHS1,
RPS25, H2AZ1, HNRNPAB, LRATD2, RAN, OAZ1, CHP1, LIN28B, ARPP19, RPL37A, RPL28, HNRNPH1, TPM3, EEF2, UNC119B, UBA52, MAPRE1, RPS19, AK4, HNRNPD, GATAD2A, RIMOC1, PEBP1, RPL32, PAIP2,
ODC1, EI24, CSTB, AKIRIN1, NPM1, RPS16, COX7C, SRSF9, RPL23A, PAPOLA, RPL23, XPOT, TMEM183A, TFDP1, KPNA4, SERBP1, RPL5, NRSN1, RPS6, ZFP36L2, SUMO2, CERS2, RPS17, RPL37, SET,
PPP1CB, HSPE1, H3-3A, NUDT3, RPL6, RPL4, PCNP, CLIC4, FBL, ACVR2B, RPS18, AIF1L, SMS, TCP1, DEK, ANP32E, CYCS, OST4, RPS13, ST13, EGR1, SRP9, TPM4, NACC1, DESI2,
SH3BGRL3, TIMCC, EIF4H, RPSA, GOLPH3, FOXM1, RPS4X, RPL10A, RPL12, PPP1CC, PNRC2, LDHA, AIDA, RPS10, JPT2, PTMA, RPL22, PABPC1, RPS20, HMGA1, SLC25A6, MORF4L1, RBM15B, UQCRH, UBE2V1,
RPL41, RPS23, EIF4EBP2, SRM, RPS2, EEF1B2, RPL13, STARD7, PTP4A2, NUP50, EEF1G, CDK2AP1, RPS3A, RPL9P8, LIN28A, FTL, RPS8, RPL26, GNAS, TARDBP, FBXW11, RPS11, WDR45B, FTH1, TUBB2B,
RPS15A, UBE2Q1, RPL30, ATF4, RPS27A, NCOA6, LSM4, RPL35A, NREP, NUCKS1, RPS12, ACTB, MAL2, CDK16, EIF2S3, TPT1, MRFAP1, RPLP2, CHRAC1, RMND5A, BTBD3, PRICKLE1, UGDH, APEX1, RHOA,
YWHAE, S100A11, CSDE1, RPL19, RPS27, TOMM20, CD24, RAP1A, RPLP1, RPL36, EIF3L, CDV3, GNB1, DYNLL2, RPL31, PANK3, APELA, RPS5, ACAT2, IDI1, RPL18, PMAIP1, RPL11, RPL18A, FKBP1A,
TPI1, PEA15, FGFBP3, RNF168, CCNI, RPL7A, PRKCI, EIF4G2, LDHB, CALM3, SERF2, DNAJA1, NACA, PPIA, DAXX, CBX1, PDAP1, NR6A1, HSP90AA1, ILRUN, TMSB4X, HMGN1, RPL35, RPL10, DPYSL3,
SLC25A3, HNRNPM, TRIM71, RPS3, PTP4A1, CDK4, YBX1, RPL7, ACTR2, ACAA2, EEF1A1, RPL8, RPS15, RPS7, GAPDH, RPL17, NOL7, S100A10, ADIPOR1, PFN1, RPL13A, AGO2, UBE2E3, RPS24, PTBP3

Study: GSE86189
